CPC010 VCAP 24H-BRD-A54632525-10.0
Homo sapiens, Enrichr library LINCS L1000 Chem Pert

Set type: genes differentially expressed after treatment with a drug or compound
Resource: https://clue.io/

Up-regulated or higher (89):
TLCD3A, GM2A, ADH5, COCH, CBLL1, SQLE, MARS1, FBXO41, RPL18, BET1, JMJD7, CD55, H4C4, FGA, ITGB5, REEP4, RRP8, FBXO11, PSMA7, DPF2, AP3S2, HOXB8, C5, LIMCH1, CASP10,
KCNF1, POLD4, GRID2, B9D2, AQP1, PRY, ARHGAP35, INHBE, IL22RA1, ARIH1, RPA1, IGLV2-23, APOE, CALU, ITGB6, DUOX2, GABRP, ALDH6A1, GHR, PTGDR, FOXO4, NKAPD1, TRIM13, CDC14A, ASRGL1,
ST8SIA3, RBM15B, FMO2, JPT2, ALDOB, ATP9A, RREB1, DHX9, APPBP2, GABRA4, KCNH6, GRN, GRIK1, COPZ2, ATP2B1, KHDRBS3, RENBP, NPY, LSM14A, CD53, AOX1, BMP1, IQGAP1, DNAJC6, SLC3A2,
KAT7, HNRNPA3, SLC14A2, SPPL2B, SPAG7, SNCA, IFNA2, CHRDL1, NPEPL1, GABRA6, NCR1, CEP72, GJB3, MNAT1

Down-regulated or lower (35):
NR4A2, KATNA1, MBNL2, PTMA, CALM3, ACOT7, CALML5, CASP3, ZNF451, ADPRH, TMEM242, AAGAB, FKBP4, TNIP1, TP53, ZMYM2, AKAP9, AGL, RRS1, EFCAB14, ADAM17, CDK10, TUBB6, DIAPH1, CDKN1A,
ZNF862, KCNK15, RBM6, IFRD2, IHH, ICOS, SMNDC1, IGHM, OXCT1, ECEL1
